Gene set: Genotyping Clonal Contexts Cll-Scrna GSE142744 1
Species: Homo sapiens
Database: Enrichr library RNAseq Automatic GEO Signatures Human
Study: GSE142744
Set type: genes differentially expressed between conditions of a GEO RNA-seq study

Up-regulated or higher (250):
ABCA6, ABCG1, ABI1, AC007192.4, ADAM19, ADAM28, ADAMTS7P4, AFF3, ALDH5A1, ANGPTL1, AP1S3, APBB2, APPL1, ARHGAP25, ARHGAP44, ARL11, BACE2, BANK1, BCL11A, BEND4, BICD1, BLK, BLNK, BMF, BTK,
BTLA, C11orf24, CA8, CARMIL1, CCDC32, CCDC50, CCDC88A, CD180, CD19, CD200, CD22, CD24, CD40, CD79A, CD9, CDCA7L, CDK14, CECR7, CELSR1, CH507-9B2.1, CHD7, CIITA, CLEC17A, CLECL1, CLIC4,
CLMN, COL4A3, COL4A4, COL9A3, CREB3L2, CXXC5, CYB5R2, DEPDC5, DGKG, DKKL1, DLGAP4, DMXL1, DNMBP, DRAM2, ELL3, EPB41L5, EZR, FAM3C, FAM81A, FARP2, FCGR2B, FCHSD2, FCMR, FCRL1, FCRL2,
FCRL5, FCRLA, FIG4, FILIP1L, FIRRM, FMO1, FMOD, FRY, GAB1, GAB2, GANC, GATM, GGA2, GM2A, GPT2, H2AC12, H2AC14, H2AC17, HECTD2, HHEX, HLA-DMB, HLA-DOA, HOXC4, HRK, HVCN1,
IFNLR1, IFT57, IGFBP4, IGHD, IGHG2, IL2RA, IL4R, IL7, IL9RP3, ILRUN, INPP5F, IQCN, IRF8, JADE3, JDP2, KMO, KNL1, KSR2, L1TD1, LARGE2, LHFPL2, LONRF1, LYN, MAP3K9, MARCHF1,
MARF1, MBD4, MCM5, MCOLN2, MEF2C, METTL8, MGAT5, MNMIP1, MS4A1, MYO1E, NCOA3, NEK8, NFX1, NIPAL2, NIPSNAP3B, NOC3L, NUP88, ORAI2, P2RX5, PALM2AKAP2, PARP3, PAWR, PAX5, PBX3, PDE4B,
PDLIM1, PFKFB2, PHACTR1, PHKB, PHTF2, PITPNM2, PKHD1L1, PKIG, PLEKHF2, PLEKHG1, PNOC, POU2AF1, PPFIBP2, PRDM2, PRKCE, PTK2, PTPN1, PTPN22, RALGPS1, RALGPS2, RASGRF1, RASGRP3, RHBDD1, RP11-12J10.3, RP11-894J14.5,
RRAS2, RRM2B, RUBCN, RUBCNL, SAV1, SCIMP, SECISBP2L, SEL1L3, SEMA4B, SERPINF2, SETBP1, SETDB2, SFMBT1, SGCA, SGPP1, SH3BP5, SHMT2, SIAH1, SIGLEC10, SIPA1L3, SLC23A2, SLC9A7, SMIM14, SNX8, SP140,
SPAG1, SPIB, ST14, ST6GALNAC4, STAMBPL1, STAP1, STRBP, STX7, SWAP70, SYK, TBC1D9, TCL1A, TCTN1, TFEB, TIFA, TLK1, TLR10, TLR9, TMED8, TMEM268, TNFRSF13B, TNFRSF13C, TNRC18P1, TOP1MT, TOP6BL,
TPD52, TRAF5, TRAM2, TSPAN3, TTN, UGCG, UGT8, USP6NL, VAT1, VAV2, VPREB3, WDFY4, WDR11, WNT10A, WNT16, WNT3, ZBED5, ZC4H2, ZCCHC18, ZDHHC21, ZNF543, ZNF669, ZNF736, ZNF737, ZNF844

Down-regulated or lower (250):
A2M, AAK1, ABCA2, ABI3, ACSL6, ACTN1, ADA, ADGRE5, ADGRG1, ADGRG5, AGTRAP, AHR, AIF1, ANKRD55, ANXA1, AOAH, APBA2, APOBR, AQP3, ARHGAP10, ARHGEF40, ARHGEF5, ARRB1, ARRB2, ASPH,
ATP8B2, BAIAP2, BEX3, C11orf21, C12orf75, C1orf21, CAMK4, CCL4, CCL5, CD2, CD244, CD247, CD28, CD300A, CD3D, CD3E, CD3G, CD4, CD40LG, CD7, CD8B, CDK6, CENPK, CFP, CHN2,
CITED2, CLEC2B, CMC1, CMTM7, CMTM8, COL6A2, CSGALNACT1, CST3, CST7, CTBP2, CTSW, DBNDD2, DGKZ, DOK2, DST, DSTN, EFHD2, ENOSF1, EPHA1, F2R, FAM153CP, FBXL8, FCER1G, FCGR3A, FCRL6,
FGFBP2, FHL3, FLT3LG, FNDC3B, FOSL2, FXYD2, FYB1, FYN, GAS7, GCSAM, GIMAP2, GIMAP4, GIMAP7, GIMAP8, GLRX, GNAQ, GNGT2, GNLY, GPR141, GPR65, GPRIN3, GRAP2, GZMA, GZMB, GZMH,
GZMK, GZMM, H1-0, HAPLN3, HAVCR2, HOPX, ID2, IFITM1, IGFBP7, IL1B, IL2RB, IL32, IL7R, INPP4A, INPP4B, IQGAP2, ITGA5, ITGA6, ITGB2, ITK, JAML, KLRB1, KLRC4-KLRK1, KLRD1, KLRG1,
KLRK1, LAT, LCP2, LGALS3, LGALS3BP, LIME1, LPAR6, LPIN1, LST1, LYAR, LYZ, MAL, MAPKAPK3, MATK, METRNL, MFGE8, MGAT4A, MYADM, MYBL1, MYC, MYO1F, NCAM1, NELL2, NIBAN1, NINJ1,
NKG7, NPDC1, NUCB2, OTULINL, OXNAD1, PADI4, PAG1, PAM, PDE3B, PERP, PHACTR2, PIK3R1, PIK3R5, PIP4K2A, PITPNC1, PLAAT4, PLAUR, PLCB1, PLCL1, PLEKHF1, PLEKHG3, PPP2R2B, PRF1, PRKACB, PRKCH,
PRR5, PRR5L, PRSS23, PSTPIP2, PTGER2, PXN, RAB27B, RAP1GAP2, RASGRP1, RASSF4, RBMS1, RFLNB, RGL4, RGS3, RNF144A, RORA, RUNX2, S1PR5, SAMD3, SATB1, SELPLG, SGK1, SH2D1A, SH2D2A, SIRPG,
SLA2, SLAMF7, SLC40A1, SLCO3A1, SLFN12L, SLFN5, SMIM3, SOCS2, SORL1, SOX4, SPATA13, SPEF2, SPNS3, ST3GAL4, STAT4, STING1, STOM, SVIL, TBC1D4, TBX21, TC2N, TCEA3, TCF7, TIMP1, TNFAIP3,
TNFRSF4, TNFSF8, TNIK, TOX, TRABD2A, TRAT1, TRBC1, TRDC, TRERF1, TRGV10, TRIB2, TSEN54, TSHZ2, TSPAN14, TSPAN32, TSPO, TTC16, TTC38, TTYH2, TYROBP, UBASH3A, UPP1, USHBP1, ZAP70, ZYX
